BRD-A24429032_-666_MCF7_6.0_h_10.0_um
Homo sapiens, Harmonizome dataset LINCS L1000 CMAP Signatures of Differentially Expressed Genes for Small Molecules

Set type: small molecule perturbation
Association: gene-small molecule associations by differential expression of gene following small molecule perturbation
Measurement: gene expression by L1000 assay

Increased expression (44):
- P3H2 (prolyl 3-hydroxylase 2)
- SLC48A1 (solute carrier family 48 member 1)
- TRIM16 (tripartite motif containing 16)
- ABCB6 (ATP binding cassette subfamily B member 6 (LAN blood group))
- BCL6 (BCL6 transcription repressor)
- FST (follistatin)
- WSB1 (WD repeat and SOCS box containing 1)
- HMGCS1 (3-hydroxy-3-methylglutaryl-CoA synthase 1)
- CD200 (CD200 molecule)
- HMOX1 (heme oxygenase 1)
- IL1R2 (interleukin 1 receptor type 2)
- G6PD (glucose-6-phosphate dehydrogenase)
- PLK2 (polo like kinase 2)
- PGD (phosphogluconate dehydrogenase)
- CAPN2 (calpain 2)
- LY96 (lymphocyte antigen 96)
- AQP9 (aquaporin 9)
- GULP1 (GULP PTB domain containing engulfment adaptor 1)
- IGF2BP3 (insulin like growth factor 2 mRNA binding protein 3)
- KCNJ2 (potassium inwardly rectifying channel subfamily J member 2)
- CD163 (CD163 molecule)
- 1060P11.3
- FOSL1 (FOS like 1, AP-1 transcription factor subunit)
- HSPA1A (heat shock protein family A (Hsp70) member 1A)
- ME1 (malic enzyme 1)
- TXNRD1 (thioredoxin reductase 1)
- TRIB3 (tribbles pseudokinase 3)
- GCLM (glutamate-cysteine ligase modifier subunit)
- AKR1B10 (aldo-keto reductase family 1 member B10)
- AKR1C3 (aldo-keto reductase family 1 member C3)
- ALDH3A1 (aldehyde dehydrogenase 3 family member A1)
- SLC7A11 (solute carrier family 7 member 11)
- HSPA6 (heat shock protein family A (Hsp70) member 6)
- TMEM158 (transmembrane protein 158)
- NQO2 (N-ribosyldihydronicotinamide:quinone dehydrogenase 2)
- ABHD4 (abhydrolase domain containing 4, N-acyl phospholipase B)
- AKR1C2 (aldo-keto reductase family 1 member C2)
- GCLC (glutamate-cysteine ligase catalytic subunit)
- NQO1 (NAD(P)H quinone dehydrogenase 1)
- SLC7A7 (solute carrier family 7 member 7)
- AKR1C1 (aldo-keto reductase family 1 member C1)
- IRS2 (insulin receptor substrate 2)
- ALDH3A2 (aldehyde dehydrogenase 3 family member A2)
- CLDN10 (claudin 10)

Decreased expression (24):
BHLHE41, CD24, CLIC4, CLTC, DEPTOR, GPD1L, GSTM3, HES1, IGHM, KCNK3, KRT7, LGALS3BP, LTBP1, LUM, MAP7, MCF2L, MXRA7, PCSK1, PTCH1, REEP1, RNF167, SOX4, STX1A, TSPAN13
